# CRCGN009_HEPG2_24H:P06

Organism: Homo sapiens
Source: Harmonizome dataset Carcinogenome Chemical Perturbation Carcinogenicity Signatures
Set type: small molecule perturbation
Association: gene-small molecule perturbation associations by differential expression of gene following small molecule perturbation
Measurement: gene expression by L1000 assay

sorbic-acid 1.24 um perturbation at 24 h in HEPG2 (Carcinogenome)

Increased expression (14):
DYNLT3, MYLK, VPS28, CYCS, GPER1, DYRK3, STK10, PLCB3, TENT4A, CHMP6, NPDC1, GFOD1, NUP133, CEMIP2

Decreased expression (22):
DNM1L, LDHD, FGFR4, TLCD3A, PRPF4, RPIA, ZDHHC6, NGRN, CNDP2, ICAM3, CASP7, ST6GALNAC2, SLC35F2, IARS2, HERPUD1, KDM3A, NT5DC2, HEATR1, CDC20, TCTN1, GNAS, HSD17B11
